Set: Itraconazole-10 uM in DMSO-Rat-Primary rat hepatocytes-1d
Species: Rattus norvegicus
Database: Enrichr library DrugMatrix
Set type: genes differentially expressed in rat or human cells and tissues after a compound
Resource: https://ntp.niehs.nih.gov/drugmatrix/

Up-regulated or higher (284):
A2m, Acy1, Adh1c, Adprs, Alkbh3, Anpep, Anxa5, Ap1ar, Ap2m1, Arf4, Arfgap3, Arfrp1, Arl8a, Arl8b, Armc10, Armcx3, Asns, Atg101, Atp6ap2, Atp6v0b, Atp6v1a, Atp6v1c1, Atp6v1f, Banf1, Bri3,
Bsg, Btg2, Btg3, Bzw1, C1qbp, Cad, Capg, Cars1, Casp4, Casp7, Cc2d1b, Ccdc22, Ccdc86, Ccl2, Ccng1, Cd14, Cd44, Cd63, Cdh17, Cdkn1a, Cert1, Cfl1, Cgn, Chac1, Chchd4,
Ciao2b, Clta, Cnn3, Cnppd1, Commd6, Commd8, Comtd1, Copa, Cops4, Cox5a, Cox6a2, Coxfa4l3, Cstb, Ctsl, Cuta, Cycs, Dclre1a, Ddx27, Dennd5a, Dnaja2, Dnajb9, Dnajc3, Dnase2b, Dnpep, Dohh,
Dot1l, Dpm2, Dpp7, Dsp, Eef1b2, Eef2, Eif2s1, Eif2s2, Eif3g, Eif4ebp1, Eif5, Enc1, Esam, Etf1, Fads3, Fam98a, Fbl, Fbxo6, Fcgrt, Fkbp11, Fkbp1a, Flna, Fmnl3, Fmo5, Fst,
Furin, G0s2, Gadd45a, Gar1, Gars1, Gdi2, Gem, Glmp, Glod5, Gnpnat1, Golga4, Gpnmb, Grn, Gspt1, Gstp1, Gtpbp2, Hbs1l, Herpud1, Hif1a, Hip1r, Hmga2, Hprt1, Hspa5, Hspa8, Hspb8,
Iars1, Ifrd1, Ifrd2, Igf2bp2, Ip6k1, Ipo4, Ipo7, Isg20l1, Itpa, Jtb, Kcna2, Kdelr2, Klf4, Kpna3, Lamtor1, Lamtor3, Larp4b, Lars1, Lgals3, LOC690109, Lrpprc, Ltv1, Lypla2, Maml3, Manba,
Manf, Map2k1, Map4k4, Mapk6, Mat2b, Mgat4b, Mgmt, Mknk1, Mrpl9, Mrps18b, Mthfd2, Mtor, Myadm, Naxd, Nit1, Nlgn2, Nme2, Npc2, Npm1, Nrbp1, Nsmaf, Nsun2, Ntmt1, Nudc, Nupr1,
Osbp, P2ry2, Pacc1, Pck2, Pdcd2, Pdia3, Pelo, Phb2, Pip4p1, Pitpnb, Pitrm1, Plekhb2, Plin3, Plpp5, Pmm2, Polr2i, Popdc2, Ppm1a, Ppp2ca, Ppp4r1, Prmt7, Psat1, Psph, Pum3, Rab11a,
Rab21, Rab6a, Rad23b, Ran, RGD1565157, Rhoc, Rnasek, Rpl12, Rpl32, Rps10, Rps11, Rps17, Rps3a, Rps5, Rps8, Rsad2, Rufy1, Runx1, Sars1, Sat2, Sdcbp, Sdf2l1, Sdhb, Sec23b, Secisbp2l,
Serp1, Sf3b2, Sft2d1, Sft2d2, Shmt2, Slc17a5, Slc25a33, Slc38a2, Slc3a2, Slc7a1, Smad5, Smim14, Smim7, Sod2, Spcs3, Spns1, Sptlc1, Srm, Ssr2, Stk10, Stmn1, Tars1, Tceal8, Tecpr1, Tes,
Tmbim6, Tmed10, Tmed2, Tmem147, Tmem256, Tnfrsf12a, Tollip, Trnt1, Txndc12, Uap1l1, Uba2, Ube2b, Ubl4a, Ubxn6, Use1, Uso1, Vdac2, Vdac3, Vegfb, Vps11, Vps29, Wars1, Washc5, Wbp2, Wdr12,
Wdr18, Yars1, Ybx1, Ybx3, Ypel3, Zc3h15-ps3, Zfp219, Zfp330, Zfp598

Down-regulated or lower (316):
Lgals8, Mpnd, Abcb6, Urah, Slc12a7, Cideb, Sptbn1, Nipsnap3a, Tcea3, Tagln, RGD1561181, Sox4, Sod1, Psma1, Rpl6, Slc48a1, C1qa, Hp, Fabp7, Pgk1, Mxd4, Crym, Bcap31, Higd2a, Psma5,
Pkp2, Hnrnpa1, Phlda3, Tmem205, Psma2, Dus1l, Itih3, Cavin3, Ubl3, Slc22a1, Mtarc2, Btf3, St3gal6, Cldn3, Cfi, Apoa2, Slc39a4, Itm2c, Ephx1, Adm, Comt, Shfl, Arhgap8, Nudt16l1, Cyb5a,
Rnls, Spp2, Stmp1, Cidea, Csrp1, Rnase4, Selenow, Srd5a1, Sc5d, Naxe, Serpina3n, RGD1564906, Apoc1, Hmgn1, Psma4, Atp5pb, Mpc1, C1qb, Khk, UGT1A6, Glul, Arl6ip5, Acadl, Mrpl18, Serpinb9,
Palm2akap2, Rarres2, Etnk1, Srxn1, Rpl39, Stradb, Mrfap1, Vps9d1, Osgin1, Nme3, LOC100125365, Lcn2, Cdh1, Sh3bgr, Ldhal1, Egln1, Ptgr1, Pdlim1, Alb, Azgp1, Dstn, Irf1, Cyp51, Mif, HSD3B,
Agrn, Sult1a1, Sqor, C9, Mal2, Nipsnap1, Mgat1, RT1-Da, C4bpa, Nsdhl, Rps19, Baat, Tbca, Slc4a4, Ilk, Ndufb8, Trap1, Btbd2, Nap1l4, Stap2, Slc22a18, Ndufb10, Ctnnal1, Avpr1a, Usp14,
Ddx6, Ak3, Wsb2, Ca3, Cyp2f4, Atp5f1d, Psmb9, Hmgn3, Gclc, Gstt3, Pyroxd2, Atp5po, Psmd5, Selenop, Ugdh, Tsen34, Apoa1, Pah, Acaa2, Vtn, Rbbp7, Ppfibp1, Ptpn21, Pecr, Pgam1,
Akr1a1, Cxcl9, Lsr, Cyp3a23-3a1, Apoe, Smpd1, Sorbs2, Msmo1, Ywhah, Isyna1, Maob, Psmd2, Carhsp1, Srsf11, Nedd4, Plk2, Cav1, Akr7a3, Cyp2e1, Atp5f1a, LOC685548, Cyp2c22, Trak2, Tram1, Tpt1,
Ugp2, Decr1, S100a16, Havcr1, Serpina3m, Dynll1, Rnf128, Cnp, Fabp1, Ndufb11, Tmem14c, Aldh3a2, Mgst1, Gclm, Micos10, Bnip3l, Urod, Ebpl, Abcb11, Msrb1, Acta1, Tm4sf4, LOC100910973, Psmb10, Dab2ip,
Ei24, Gbe1, Slc25a3, Fam162a, Nqo1, Gda, Psme1, Egln3, Atp5mc3, Cryab, Anp32a, Slc40a1, Tle5, Calm2, Rbp1, Ninj1, Alad, Gamt, F10, Ethe1, Hsbp1, Prdx1, Rida, Lhpp, Serpina10,
Ugt2b15, C13h1orf115, Tubb4b, Prdx2, Ostf1, Gnb1, Col18a1, Hmox1, Sorbs1, Pgrmc1, Wfdc2, Hikeshi, Pkdcc, Ndufaf8, Eci3, Cxxc5, Stard10, Pon1, Psmb3, Nfe2l2, Sparc, Upb1, Tst, Dpp4, Rab17,
Pfdn1, Nedd8, Snx3, Jun, C1qc, Gc, LOC120102456, Creg1, Gstm1, Gsta3, Tmem176a, Cd302, Clu, G3bp2, Copz1, Cpb2, Cxcl11, Calm3, Pigr, Orm1, Vmp1, Adi1, Hadh, Ube2l6, F5, Rack1,
Fam3a, Hsd17b6, Pdlim5, Irf7, Selenbp1, Ndufa5, Hrg, Slc38a3, Vkorc1, Slc16a3, Txn1, Lcat, Glyatl2, Psme2, Lurap1l, Adtrp, Stbd1, Lrpap1, Dhrs1, Cp, Hspe1, Psmc2, Esd, Pnp, Gsta2,
Tmem223, Babam2, Apcs, Cyp2c6, Pdk1, LOC120101643, Tgm2, Proc, Atp5mc2, Cd74, Acaa1b, Plbd2, Cyp1a2, Cyp3a18, Tyrobp
